# W-5

Organism: Homo sapiens
Source: Enrichr library LINCS L1000 Chem Pert Consensus Sigs
Set type: genes differentially expressed after treatment with a drug or compound
Resource: https://maayanlab.cloud/sigcom-lincs/#/Download

Up-regulated or higher (245):
ACAT2, ACTR3, ADAM23, ALCAM, ALDH1A1, ANKRD46, ANXA3, ARG2, ARHGAP29, ARHGDIB, ASCL1, ATF3, ATP2B4, B4GALT6, BARD1, BCHE, BCL2L1, C7, CANT1, CAV1, CAV2, CCL19, CCL2, CCL20, CCN1,
CCNA2, CCNE2, CCT6A, CD200, CDC42, CDC45, CDK1, CDK13, CENPU, CHIT1, CHSY1, CLDN4, CLMN, CLU, CNOT4, COCH, COL2A1, COMT, COPS4, COQ8A, COX17, CPE, CSTA, CTBS, CXCL10,
CYCS, DAAM1, DCK, DDX3Y, DHRS2, DIP2A, DLK1, DNAJA3, DTL, EBAG9, EIF1AY, ELK3, ELOVL2, EMP1, EMP2, ENOPH1, ENPP1, EPHA3, EREG, ERG, ERGIC2, F2RL1, FAM162A, FAM216A, FASTKD3,
FN1, FRZB, FZD6, G3BP2, GAD1, GGH, GIMAP6, GINS1, GINS2, GLTP, GNAS, GNE, GNG7, GTF2B, GTPBP8, GUCY1A1, GUCY1B1, HHEX, HIRA, HK2, HMG20B, HOPX, HSPA14, ICAM2, ID1,
IDH2, IFT52, IFT57, IGF2BP3, IL6ST, ITGB1BP1, ITM2A, ITPR1, KDM5D, KIF18B, KLK2, KRCC1, KRR1, KRT13, KRT15, LDB3, LEF1, LMO4, LPAR6, LYZ, MAD2L1, MAGEA12, MAGEA3, MAGEA6, MAP2K1,
MATN2, MFNG, MMP7, MMP9, MOB4, MRPL40, MRTFB, MSMB, MT1E, MT1F, MT1G, MT1H, MT1HL1, MT1M, MT1X, MT2A, MTCL2, MTF2, NDUFAB1, NDUFC1, NEDD9, NEK2, NELL2, NGRN, NIPSNAP2,
NPTN, NRN1, NUDCD3, NUP43, NUP50, NXT1, OGN, OPN3, PAK1IP1, PARP2, PCP4, PCSK2, PDE8B, PDLIM4, PEG3, PEX11A, PHF20, PIGK, PKIA, PLAC8, PLN, PLS3, POLE2, PRAME, PRKCB,
PRR11, RAD51AP1, RAD54B, RALY, RARRES1, RBFOX1, RBP1, RCN2, RDH11, RND3, RPS4Y1, RSBN1, RUFY3, RXYLT1, S100A7, S100A8, SAMD4A, SCAND1, SCD5, SCEL, SCN3A, SCNN1A, SCYL3, SEC23A, SERPINF1,
SINHCAF, SLBP, SLC19A2, SLC2A10, SMS, SNAP23, SNAP25, SNRPA1, SNX10, SORBS2, SPINK5, SPRR1B, SPTSSA, SRSF7, STEAP1, SUV39H1, SVIL, SYT1, TACSTD2, TASP1, TBC1D9, TGIF2, TIA1, TIPRL, TM4SF1,
TMEM45A, TNFSF4, TOX3, TPM4, TSPAN12, TSPAN7, TTI1, TUBB6, UBE2C, UFD1, UGP2, USP13, USP9Y, VSNL1, WDR7, ZBTB20, ZNF267, ZNF652, ZNF721, ZNHIT6

Down-regulated or lower (245):
ABL1 ACAA2 ACE2 ACTB ADAMTS5 ADO ADORA3 AGRN AK1 AKR1C1 AKR1C2 AKR1C3 AKR7A2 AKR7A3 ALDH1L1 ALDOB ALOX5AP AMDHD2 ANOS1 ANPEP AOC1 AQP1 AQP3 ASAP3 ASPA
ASS1 ATP10A AZU1 BAG1 BBOX1 C5AR1 CA2 CCL11 CD209 CDA CDHR5 CEMIP CIT CIZ1 CLC CLGN COL5A1 COMP COPG1 COX15 CPS1 CRABP2 CRISPLD2 CRYAB CST7
CTSE CXCL1 CXCL12 CXCL14 CXCL3 CXCL5 CYB5R1 CYP1B1 DAAM2 DAB2 DACH1 DALRD3 DDIT4 DEPTOR DLD DMBT1 E2F2 ECI2 ECPAS EEF2 EFHD1 EIF2S3 ENPP2 EPB41L3 EPS8L2
FABP4 FADS3 FAM8A1 FBLN5 FBN2 FBP1 FCGR3B FEZ1 FGF9 FIS1 FKBP11 FTH1 FXYD2 FZD5 FZD7 GABARAPL1 GAL GALNT10 GALNT14 GAS6 GLG1 GNLY GNPAT GPC4 GREM1
HEPH HLA-B HLA-C HMGB3 HMGCS1 HMOX1 HNMT HNRNPH2 HP HSDL2 HSPA5 HTATIP2 IFIT1 IFITM1 IFRD2 IGLL1 IL13RA2 INHBA IRS2 ITGB4 JAK1 JMJD6 KBTBD11 KCNE4 KCNJ15
KCNN3 KLF1 KLRD1 KLRK1 KRT20 LAMP1 LAPTM4B LGALS4 LGR4 MAMLD1 MAN1C1 MAP2K5 MAP7 MBOAT7 MCOLN1 MFAP2 MFAP3L MFAP5 MKNK1 MMP3 MOCOS MRPS16 MS4A3 MUC2 NADSYN1
NFASC OGDHL OLR1 OSBPL1A OXA1L PAPPA2 PCK2 PCSK1N PDGFD PDZK1 PDZK1IP1 PFKFB3 PFKM PLAAT3 POLR1D POLR2G PPBP PPFIBP2 PRG2 PRKCA PSAT1 PSG5 PTP4A2 QDPR RAB4A
RBM34 RBPMS RCAN1 REG1A REG3A REN RFNG RNASE1 RNF187 RRP12 RTN2 RTN3 RUNX1 SCD SELENBP1 SEMA3B SERPINE2 SF1 SIK1 SIK3 SLAMF1 SLC16A1 SLC22A4 SLC2A5 SLC3A1
SLC3A2 SLC47A1 SLC4A4 SLC6A8 SLC7A11 SLC7A5 SMC1A SMU1 SPAG9 SPINK1 SPRED2 SQSTM1 SRRT ST6GALNAC4 STAT4 STC2 STIP1 STT3A STUB1 STX3 SULT1C2 SUPV3L1 TCN1 TCTA TFF1
THBS1 TLR4 TM4SF20 TOB1 TOMM20 TPP1 TRIP6 TST TTC38 TTC39A TTYH1 TXNDC9 UBQLN2 USH1C VAT1 WNK1 XK XPO7 ZFP36L2 ZNF423
